# LJP005 MCF7 3H-WZ-3105-3.33

Organism: Homo sapiens
Source: Enrichr library LINCS L1000 Chem Pert
Set type: genes differentially expressed after treatment with a drug or compound
Resource: https://clue.io/

Up-regulated or higher (100):
- ACTA2 (actin alpha 2, smooth muscle)
- AK4 (adenylate kinase 4)
- ALG8 (ALG8 alpha-1,3-glucosyltransferase)
- APOD (apolipoprotein D)
- ASCL1 (achaete-scute family bHLH transcription factor 1)
- C7 (complement C7)
- CALB1 (calbindin 1)
- CALCA (calcitonin related polypeptide alpha)
- CHL1 (cell adhesion molecule L1 like)
- CLCA1 (chloride channel accessory 1)
- CLNS1A (chloride nucleotide-sensitive channel 1A)
- COL1A2 (collagen type I alpha 2 chain)
- COL3A1 (collagen type III alpha 1 chain)
- COLEC11 (collectin subfamily member 11)
- CPD (carboxypeptidase D)
- CRYAB (crystallin alpha B)
- DDC (dopa decarboxylase)
- DHRS2 (dehydrogenase/reductase 2)
- ENO1 (enolase 1)
- ENPP2 (ectonucleotide pyrophosphatase/phosphodiesterase 2)
- EPCAM (epithelial cell adhesion molecule)
- F8 (coagulation factor VIII)
- FAM171A1 (family with sequence similarity 171 member A1)
- FMO1 (flavin containing dimethylaniline monoxygenase 1)
- FOLR1 (folate receptor alpha)
- FYN (FYN proto-oncogene, Src family tyrosine kinase)
- GPNMB (glycoprotein nmb)
- GSDME (gasdermin E)
- GSTM3 (glutathione S-transferase mu 3)
- GTF2H5 (general transcription factor IIH subunit 5)
- HOXB2 (homeobox B2)
- HOXB7 (homeobox B7)
- HOXC6 (homeobox C6)
- HSD17B11 (hydroxysteroid 17-beta dehydrogenase 11)
- HSPA8 (heat shock protein family A (Hsp70) member 8)
- ID4 (inhibitor of DNA binding 4)
- IDH2 (isocitrate dehydrogenase (NADP(+)) 2)
- IFI6 (interferon alpha inducible protein 6)
- IFIT1 (interferon induced protein with tetratricopeptide repeats 1)
- IFITM1 (interferon induced transmembrane protein 1)
- IFITM2 (interferon induced transmembrane protein 2)
- IGFBP5 (insulin like growth factor binding protein 5)
- ITM2A (integral membrane protein 2A)
- KIF5C (kinesin family member 5C)
- KLHL21 (kelch like family member 21)
- LAPTM4B (lysosomal protein transmembrane 4 beta)
- LEPR (leptin receptor)
- LOC100505650
- LPL (lipoprotein lipase)
- MAGEA12 (MAGE family member A12)
- MAGEA3 (MAGE family member A3)
- MAGEA6 (MAGE family member A6)
- MAGED1 (MAGE family member D1)
- MATN2 (matrilin 2)
- MICALL1 (MICAL like 1)
- MPP1 (MAGUK p55 scaffold protein 1)
- MS4A1 (membrane spanning 4-domains A1)
- MSMB (microseminoprotein beta)
- MSN (moesin)
- NR3C1 (nuclear receptor subfamily 3 group C member 1)
- NTS (neurotensin)
- NUPR1 (nuclear protein 1, transcriptional regulator)
- OAS1 (2'-5'-oligoadenylate synthetase 1)
- OAS2 (2'-5'-oligoadenylate synthetase 2)
- PAK1 (p21 (RAC1) activated kinase 1)
- PAX8 (paired box 8)
- PCP4 (Purkinje cell protein 4)
- PDCD4 (programmed cell death 4)
- PGK1 (phosphoglycerate kinase 1)
- PKP4 (plakophilin 4)
- PLAAT1 (phospholipase A and acyltransferase 1)
- PRAME (PRAME nuclear receptor transcriptional regulator)
- PRSS21 (serine protease 21)
- PTGS2 (prostaglandin-endoperoxide synthase 2)
- QPCT (glutaminyl-peptide cyclotransferase)
- RAC2 (Rac family small GTPase 2)
- RGS13 (regulator of G protein signaling 13)
- RPL39L (ribosomal protein L39 like)
- S100A2 (S100 calcium binding protein A2)
- SELENOP (selenoprotein P)
- SERPINA5 (serpin family A member 5)
- SERPINE2 (serpin family E member 2)
- SFRP1 (secreted frizzled related protein 1)
- SFTPA2 (surfactant protein A2)
- SFTPB (surfactant protein B)
- SLC43A3 (solute carrier family 43 member 3)
- SNAP25 (synaptosome associated protein 25)
- SORD (sorbitol dehydrogenase)
- SPARC (secreted protein acidic and cysteine rich)
- SRGN (serglycin)
- SST (somatostatin)
- STXBP1 (syntaxin binding protein 1)
- TGFBR3 (transforming growth factor beta receptor 3)
- TNNT1 (troponin T1, slow skeletal type)
- TSPAN1 (tetraspanin 1)
- TSPAN3 (tetraspanin 3)
- TSPAN8 (tetraspanin 8)
- TUSC3 (tumor suppressor candidate 3)
- UCHL1 (ubiquitin C-terminal hydrolase L1)
- VIM (vimentin)

Down-regulated or lower (60):
- CRK (CRK proto-oncogene, adaptor protein)
- IGL (immunoglobulin lambda locus)
- RGCC (regulator of cell cycle)
- AREG (amphiregulin)
- TIPARP (TCDD inducible poly(ADP-ribose) polymerase)
- FABP5 (fatty acid binding protein 5)
- DNAJB1 (DnaJ heat shock protein family (Hsp40) member B1)
- PDE4B (phosphodiesterase 4B)
- SULF1 (sulfatase 1)
- ZNF544 (zinc finger protein 544)
- CDC25A (cell division cycle 25A)
- IER5 (immediate early response 5)
- CRYBG1 (crystallin beta-gamma domain containing 1)
- ABL1 (ABL proto-oncogene 1, non-receptor tyrosine kinase)
- TIMM9 (translocase of inner mitochondrial membrane 9)
- TFAP2C (transcription factor AP-2 gamma)
- EFNB2 (ephrin B2)
- EGFR (epidermal growth factor receptor)
- TUBD1 (tubulin delta 1)
- SAMSN1 (SAM domain, SH3 domain and nuclear localization signals 1)
- SOD2 (superoxide dismutase 2)
- EPHA3 (EPH receptor A3)
- MED17 (mediator complex subunit 17)
- IRS2 (insulin receptor substrate 2)
- C2CD5 (C2 calcium dependent domain containing 5)
- PRPF4 (pre-mRNA splicing tri-snRNP complex factor PRPF4)
- SLC1A3 (solute carrier family 1 member 3)
- C6orf62 (chromosome 6 open reading frame 62)
- SHB (SH2 domain containing adaptor protein B)
- PPM1D (protein phosphatase, Mg2+/Mn2+ dependent 1D)
- CEBPB (CCAAT enhancer binding protein beta)
- SMAD1 (SMAD family member 1)
- MAFF (MAF bZIP transcription factor F)
- TPM4 (tropomyosin 4)
- CXCR4 (C-X-C motif chemokine receptor 4)
- BAG3 (BAG cochaperone 3)
- C1QA (complement C1q A chain)
- TNPO1 (transportin 1)
- C1QB (complement C1q B chain)
- PLK2 (polo like kinase 2)
- CRABP1 (cellular retinoic acid binding protein 1)
- KYNU (kynureninase)
- S100A8 (S100 calcium binding protein A8)
- HSPA13 (heat shock protein family A (Hsp70) member 13)
- BAG5 (BAG cochaperone 5)
- KLF4 (KLF transcription factor 4)
- ZHX2 (zinc fingers and homeoboxes 2)
- AUTS2 (activator of transcription and developmental regulator AUTS2)
- NRIP1 (nuclear receptor interacting protein 1)
- TRD (T cell receptor delta locus)
- NR4A1 (nuclear receptor subfamily 4 group A member 1)
- ACD (ACD shelterin complex subunit and telomerase recruitment factor)
- CDCA4 (cell division cycle associated 4)
- SPRY1 (sprouty RTK signaling antagonist 1)
- JMJD6 (jumonji domain containing 6, arginine demethylase and lysine hydroxylase)
- TLE1 (TLE family member 1, transcriptional corepressor)
- NRCAM (neuronal cell adhesion molecule)
- RBM34 (RNA binding motif protein 34)
- TNFRSF21 (TNF receptor superfamily member 21)
- GATA3 (GATA binding protein 3)
